Organism: Homo sapiens
Source: Harmonizome dataset CM4AI KOLF21J CRISPRi Gene Perturbation Atlas
Set type: gene perturbation
Association: gene-gene perturbation associations by differential expression of gene A following perturbation of gene B
Measurement: gene expression by RNA-seq

Increased expression (163):
SPHK1, CX3CL1, CELF6, UCN, SLC6A7, MAPRE1, COL20A1, SIX2, LOX, OR5H2, RAB44, DAO, IL31RA, GZMM, GZMK, MYH13, MAGEA8, KRT23, DDN, TMC2, DNAJA1, CRYGC, HBM, MUC22, CD68,
KCNIP3, GNAT3, TRPV5, SLC39A8, HSPH1, LILRB4, CCL5, GJA10, TMEM191B, SLC45A2, MC1R, SLC9A3, IRAG2, ANGPTL8, DERPC, PPP1R2B, CCDC198, TBXT, CALHM5, PCNX2, FREY1, STPG3, CPHXL, NOTCH2NLB, SPATA31H1,
ACKR5, TMEM276-ZFTRAF1, CES4A, OTOS, GPR33, KCNT1, UTS2, PCK1, TAS1R1, TMEM119, ASIC3, DYNAP, CSAG2, SPATA25, HSP90AA1, DOK7, MYEOV, OR6F1, OTOR, PNLIPRP1, LOC124901872, NLRP14, C22orf42, FIBIN, MAB21L2,
SRA1, SPINK9, HMGCS2, WFDC8, TBC1D10C, KLF4, CDHR5, CYP2A6, CTAGE4, CRYBB2, EFCAB3, DCAF5, ERICH4, AGXT2, TEKT2, GOLGA8R, BHLHA15, TTC24, SERPINB5, TRMT112, TCAP, NT5C1A, ITGAE, TF, TG,
MOB1A, SPEF1, SAMD5, NOAZFP, PATE4, CDC20B, GNA15, PCDHGB2, CHRNB3, ACSM4, ALOX5AP, NRBP1, VTCN1, PATE3, SYTL4, ANGPTL6, CEACAM20, NLRP11, NFE2, ANXA2R, TECTB, EPHB3, MYL4, DMTN, PHOSPHO1,
ZMYND10, OR6X1, PAG1, ODAM, ERMN, CCT4, FCGR2A, TGFBR3, H1-1, TMEM63A, HTATIP2, TMEM231, HACD3, SYCP1, SYDE2, MAGIX, SLC35E2B, PFKFB1, NDUFS4, ECH1, ASAP2, NBN, PHACTR2, TENM3, MED10,
PFDN5, OBI1, ZNF233, VPS13A, LRP1, HADH, GNAL, HEATR6, GRWD1, DOK3, TCP11L1, ERP44, SPDYE2

Decreased expression (64):
- PDE2A (phosphodiesterase 2A)
- TMEM17 (transmembrane protein 17)
- PTP4A3 (protein tyrosine phosphatase 4A3)
- ERICH6 (glutamate rich 6)
- MATN1 (matrilin 1)
- GABRE (gamma-aminobutyric acid type A receptor subunit epsilon)
- KAZN (kazrin, periplakin interacting protein)
- CHAMP1 (chromosome alignment maintaining phosphoprotein 1)
- MAFB (MAF bZIP transcription factor B)
- NKX3-1 (NK3 homeobox 1)
- SFRP5 (secreted frizzled related protein 5)
- MKRN2OS (MKRN2 opposite strand)
- SLC25A6 (solute carrier family 25 member 6)
- LRRC66 (leucine rich repeat containing 66)
- MXRA8 (matrix remodeling associated 8)
- ACTA2 (actin alpha 2, smooth muscle)
- WFDC2 (WAP four-disulfide core domain 2)
- SPMAP2L (sperm microtubule associated protein 2 like)
- TMEM81 (transmembrane protein 81)
- PKP3 (plakophilin 3)
- PACC1 (proton activated chloride channel 1)
- RB1CC1 (RB1 inducible coiled-coil 1)
- COMMD1 (copper metabolism domain containing 1)
- FAM222A (family with sequence similarity 222 member A)
- EXOC2 (exocyst complex component 2)
- DTX3L (deltex E3 ubiquitin ligase 3L)
- SMPDL3A (sphingomyelin phosphodiesterase acid like 3A)
- TMEM176A (transmembrane protein 176A)
- BSND (barttin CLCNK type accessory subunit beta)
- LURAP1L (leucine rich adaptor protein 1 like)
- PRB3 (proline rich protein BstNI subfamily 3)
- ZNF436 (zinc finger protein 436)
- SPDYE8 (speedy/RINGO cell cycle regulator family member E8)
- IZUMO1 (izumo sperm-oocyte fusion 1)
- INSYN1 (inhibitory synaptic factor 1)
- PCDHA1 (protocadherin alpha 1)
- SAMD15 (sterile alpha motif domain containing 15)
- ZNF831 (zinc finger protein 831)
- HCLS1 (hematopoietic cell-specific Lyn substrate 1)
- MS4A12 (membrane spanning 4-domains A12)
- PANO1 (proapoptotic nucleolar protein 1)
- TMEM200C (transmembrane protein 200C)
- ART4 (ADP-ribosyltransferase 4 (inactive) (Dombrock blood group))
- ALOXE3 (arachidonate epidermal lipoxygenase 3)
- EPHA10 (EPH receptor A10)
- AMN (amnion associated transmembrane protein)
- LMX1B (LIM homeobox transcription factor 1 beta)
- FGF13 (fibroblast growth factor 13)
- CCDC141 (coiled-coil domain containing 141)
- PAK1IP1 (PAK1 interacting protein 1)
- USP6NL (USP6 N-terminal like)
- GLO1 (glyoxalase I)
- SENP5 (SUMO specific peptidase 5)
- PUS7L (pseudouridine synthase 7 like)
- IL6ST-DT (IL6ST divergent transcript)
- YTHDF3 (YTH N6-methyladenosine RNA binding protein F3)
- ACTG1 (actin gamma 1)
- JPH4 (junctophilin 4)
- HIF1A (hypoxia inducible factor 1 subunit alpha)
- CNPY4 (canopy FGF signaling regulator 4)
- AEN (apoptosis enhancing nuclease)
- PEX5L (peroxisomal biogenesis factor 5 like)
- P3H2 (prolyl 3-hydroxylase 2)
- ITGB1 (integrin subunit beta 1)

Gene set: BAG6
BCL2-associated athanogene 6. This gene was first characterized as part of a cluster of genes located within the human major histocompatibility complex class III region. This gene encodes a nuclear protein that is cleaved by caspase 3 and is implicated in the control of apoptosis. In addition, the protein forms a complex with E1A binding protein p300 and is required for the acetylation of p53 in response to DNA damage. Multiple transcript variants encoding different isoforms have been found for this gene. [provided by RefSeq, Jul 2008] (NCBI Entrez Gene Database, 7917)
